# PRRX1

Organism: Homo sapiens
Source: Harmonizome dataset CM4AI KOLF21J CRISPRi Gene Perturbation Atlas
Set type: gene perturbation
Association: gene-gene perturbation associations by differential expression of gene A following perturbation of gene B
Measurement: gene expression by RNA-seq

paired related homeobox 1. The DNA-associated protein encoded by this gene is a member of the paired family of homeobox proteins localized to the nucleus. The protein functions as a transcription co-activator, enhancing the DNA-binding activity of serum response factor, a protein required for the induction of genes by growth and differentiation factors. The protein regulates muscle creatine kinase, indicating a role in the establishment of diverse mesodermal muscle types. Alternative splicing yields two isoforms that differ in abundance and expression patterns. [provided by RefSeq, Jul 2008] (NCBI Entrez Gene Database, 5396)

Increased expression (244):
LBHD1 GRM6 GCM2 LRRC55 RNF222 ENPP6 ABHD15 TMEM151A CYP2E1 SLC52A1 IZUMO3 ADAM8 TIGD3 C1orf53 CXCL14 PHOSPHO1 CD93 HBG2 NIBAN3 INSM1 ZFP92 CYP4B1 SCIN TPRX1 TLN2
CHRND IYD NYAP2 IL5RA CD274 C11orf87 UPK3A HMGCLL1 TMPRSS11D SRPX2 PIGZ PRDM1 MGARP TMC2 TRPV5 PARP11 MLANA TAS2R1 BATF CEP295NL TMEM121 RTP3 IL2RB MPL TOMM20L
BMP5 TNNI1 LGALS4 SLC16A11 CELF3 MS4A6E H4C15 H1-6 SEPTIN14 GIPC3 LTB4R2 HTRA4 STMN4 TMPRSS4 CIMIP4 ARMC9 VSIR ALPG PYDC5 H2BC12L H3-7 GSG1L2 DEFB131B CFAP141 WDR97
RNF227 MSANTD5 PLAAT4 CCDC42 DLK1 OR2AT4 MSX1 NR1I3 OR8D4 NXPE4 TRIM60 CLDN2 CAPN14 TBX21 CYP3A4 TLR8 SLC45A2 HAL PGA5 CLDN22 PIWIL3 C1QL3 C1QL2 KLRF1 RNF113B
MIA SLC22A14 CD38 OR56A3 ANKRD63 ECM1 WFDC5 FZD1 CALHM3 CD52 WDFY4 SLC7A4 CREG2 FITM1 MAGEA9B NOS2 FAM209A TRPM8 SLC8A1 OR1B1 PRND ZMYND10 ZNF541 CLDN34 EFCAB3
SOWAHD HSD17B13 KLHL6 CCDC154 IL17REL DCLK2 VAX2 SMIM23 DGCR6 KLHL41 PMP2 PLA2G4D DRD2 BAHCC1 MUC17 CSF1R MORN5 ERVV-2 TGM3 XCR1 DPPA3 CLEC18A ZPBP GCNT3 RAB7B
ASCL5 CACNG3 ICAM4 PASD1 OR6B1 SLCO1C1 NT5C1B IL40 BIN2 RAB40AL LRP2BP KLK7 TAAR9 CRYBA1 KRTAP2-3 DEFA5 ARGFX FCRL2 PLEKHH3 KLHDC10 SNX31 FGF4 MEIS2 CELF1 KIF14
GALNT16 RGPD2 FAM227A PPP6R2 ERICH2 IFT54 HEPHL1 KRTAP13-4 PALS2 CHODL UQCC6 SNRPC AURKA FBLN2 CD200 PPP4R3A ZFAND1 IL3RA SAMM50 KATNAL2 ZDHHC14 LEF1 ZPLD1 C15orf40 RBM28
PPCDC PALLD ANKS3 PTP4A2 SLC22A25 FOXB1 DACH1 GPR108 STIM2 ZGPAT TXNRD3 MTHFR RNF111 TNFRSF8 DTX3L PLEKHG4B MTREX CRY2 ZNF213 ZCWPW2 DKKL1 ERLIN2 TTC39A MRC2 SLC35C1
NRARP SLA2 ADAM19 SPNS1 SYS1 YPEL1 TUSC2 LATS1 SPTBN2 NDOR1 TEX14 IQGAP1 UQCRC1 DHX57 DLL3 PXYLP1 SCARA3 WASF2 RAP2A

Decreased expression (138):
- IQSEC3 (IQ motif and Sec7 domain ArfGEF 3)
- ACP3 (acid phosphatase 3)
- SHISA7 (shisa family member 7)
- CLK4 (CDC like kinase 4)
- TDRD12 (tudor domain containing 12)
- ADIRF (adipogenesis regulatory factor)
- FDX1 (ferredoxin 1)
- TFDP1 (transcription factor Dp-1)
- CELSR1 (cadherin EGF LAG seven-pass G-type receptor 1)
- BORCS6 (BLOC-1 related complex subunit 6)
- ZFYVE28 (zinc finger FYVE-type containing 28)
- CRTAC1 (cartilage acidic protein 1)
- PMP22 (peripheral myelin protein 22)
- REXO5 (RNA exonuclease 5)
- SPMIP8 (sperm microtubule inner protein 8)
- SLC2A9 (solute carrier family 2 member 9)
- LCT (lactase)
- CCDC158 (coiled-coil domain containing 158)
- PCDHGB7 (protocadherin gamma subfamily B, 7)
- COG2 (component of oligomeric golgi complex 2)
- TRAF3IP3 (TRAF3 interacting protein 3)
- SLC28A2 (solute carrier family 28 member 2)
- PCDHGB5 (protocadherin gamma subfamily B, 5)
- TMEM150B (transmembrane protein 150B)
- HTR2B (5-hydroxytryptamine receptor 2B)
- RGPD5 (RANBP2 like and GRIP domain containing 5)
- SYCP1 (synaptonemal complex protein 1)
- MYEOV (myeloma overexpressed)
- ANXA1 (annexin A1)
- MT1M (metallothionein 1M)
- BTK (Bruton tyrosine kinase)
- POU5F2 (POU domain class 5, transcription factor 2)
- RNF17 (ring finger protein 17)
- GSTT2B (glutathione S-transferase theta 2B)
- TEKT3 (tektin 3)
- PCDH19 (protocadherin 19)
- EVPL (envoplakin)
- PCDHA4 (protocadherin alpha 4)
- MPP4 (MAGUK p55 scaffold protein 4)
- ADAT3 (adenosine deaminase tRNA specific 3)
- AGTR1 (angiotensin II receptor type 1)
- FAM43A (family with sequence similarity 43 member A)
- SLC9A2 (solute carrier family 9 member A2)
- SPATA16 (spermatogenesis associated 16)
- PHYHIPL (phytanoyl-CoA 2-hydroxylase interacting protein like)
- L2HGDH (L-2-hydroxyglutarate dehydrogenase)
- GPR179 (G protein-coupled receptor 179)
- EFNB1 (ephrin B1)
- DDX43 (DEAD-box helicase 43)
- MAGEB17 (MAGE family member B17)
- SMTNL1 (smoothelin like 1)
- PRRT4 (proline rich transmembrane protein 4)
- CYS1 (cystin 1)
- GABRR1 (gamma-aminobutyric acid type A receptor subunit rho1)
- C2CD4B (C2 calcium dependent domain containing 4B)
- LOC390937
- CD79B (CD79b molecule)
- KHDRBS2 (KH RNA binding domain containing, signal transduction associated 2)
- SOD1 (superoxide dismutase 1)
- SVEP1 (sushi, von Willebrand factor type A, EGF and pentraxin domain containing 1)
- MAMSTR (MEF2 activating motif and SAP domain containing transcriptional regulator)
- SYT4 (synaptotagmin 4)
- PROK2 (prokineticin 2)
- ZBTB35 (zinc finger and BTB domain containing 35)
- TOMM40L (translocase of outer mitochondrial membrane 40 like)
- NLRP2 (NLR family pyrin domain containing 2)
- INPP1 (inositol polyphosphate-1-phosphatase)
- SUDS3 (SIN3A corepressor complex component SDS3)
- RPL3 (ribosomal protein L3)
- UNKL (unk like zinc finger)
- ACVR1C (activin A receptor type 1C)
- KCNK10 (potassium two pore domain channel subfamily K member 10)
- SCARF2 (scavenger receptor class F member 2)
- CMBL (carboxymethylenebutenolidase homolog)
- ADAM11 (ADAM metallopeptidase domain 11)
- DNMT3A (DNA methyltransferase 3 alpha)
- ADCK2 (aarF domain containing kinase 2)
- CD47 (CD47 molecule)
- ABAT (4-aminobutyrate aminotransferase)
- RARS2 (arginyl-tRNA synthetase 2, mitochondrial)
- TMEM253 (transmembrane protein 253)
- GPN1 (GPN-loop GTPase 1)
- CRHR2 (corticotropin releasing hormone receptor 2)
- TCEAL2 (transcription elongation factor A like 2)
- HSD17B1 (hydroxysteroid 17-beta dehydrogenase 1)
- GIPR (gastric inhibitory polypeptide receptor)
- FRMPD1 (FERM and PDZ domain containing 1)
- PAH (phenylalanine hydroxylase)
- ERICH5 (glutamate rich 5)
- GNA14 (G protein subunit alpha 14)
- OBSL1 (obscurin like cytoskeletal adaptor 1)
- ORAI1 (ORAI calcium release-activated calcium modulator 1)
- OSTF1 (osteoclast stimulating factor 1)
- DOLK (dolichol kinase)
- CALD1 (caldesmon 1)
- FBXW10 (F-box and WD repeat domain containing 10)
- PSME2 (proteasome activator subunit 2)
- DTD1 (D-aminoacyl-tRNA deacylase 1)
- FZD7 (frizzled class receptor 7)
- FXYD7 (FXYD domain containing ion transport regulator 7)
- RACK1 (receptor for activated C kinase 1)
- ZNF239 (zinc finger protein 239)
- SH3BGRL2 (SH3 domain binding glutamate rich protein like 2)
- PPP2CA (protein phosphatase 2 catalytic subunit alpha)
- SNAPC3 (small nuclear RNA activating complex polypeptide 3)
- SLC52A3 (solute carrier family 52 member 3)
- CCK (cholecystokinin)
- SLC2A4 (solute carrier family 2 member 4)
- PSMD6 (proteasome 26S subunit, non-ATPase 6)
- ICAM1 (intercellular adhesion molecule 1)
- KLRG1 (killer cell lectin like receptor G1)
- CPSF2 (cleavage and polyadenylation specific factor 2)
- MPI (mannose phosphate isomerase)
- LAMC1 (laminin subunit gamma 1)
- DUS4L (dihydrouridine synthase 4 like)
- PTMA (prothymosin alpha)
- GPHN (gephyrin)
- NANOG (Nanog homeobox)
- XKR7 (XK related 7)
- PRORP (protein only RNase P catalytic subunit)
- MPV17L2 (MPV17 mitochondrial inner membrane protein like 2)
- OTUD7A (OTU deubiquitinase 7A)
- KCNN3 (potassium calcium-activated channel subfamily N member 3)
- ABI2 (abl interactor 2)
- CDPF1 (cysteine rich DPF motif domain containing 1)
- URB2 (URB2 ribosome biogenesis homolog)
- SMARCA4 (SWI/SNF related BAF chromatin remodeling complex subunit ATPase 4)
- DYNLT5 (dynein light chain Tctex-type family member 5)
- TPGS2 (tubulin polyglutamylase complex subunit 2)
- RPL39L (ribosomal protein L39 like)
- GSTK1 (glutathione S-transferase kappa 1)
- FPGS (folylpolyglutamate synthase)
- TSLIG1 (tRNA splicing ligase complex subunit 1)
- CDK18 (cyclin dependent kinase 18)
- UFL1 (UFM1 specific ligase 1)
- NDUFS2 (NADH:ubiquinone oxidoreductase core subunit S2)
- ARRB2 (arrestin beta 2)
- WDR93 (WD repeat domain 93)
